BRD-A00546892_-666_MCF7_6.0_h_10.0_um
Homo sapiens, Harmonizome dataset LINCS L1000 CMAP Signatures of Differentially Expressed Genes for Small Molecules

Set type: small molecule perturbation
Association: gene-small molecule associations by differential expression of gene following small molecule perturbation
Measurement: gene expression by L1000 assay

Increased expression (14):
COL5A1, MDFIC, TWIST1, PEG10, MMP2, NRP1, ORC1, TMEM45A, S100A8, KCTD12, CITED2, RCBTB2, VIM, CRABP2

Decreased expression (10):
- CLU (clusterin)
- COCH (cochlin)
- CST3 (cystatin C)
- DNAJB1 (DnaJ heat shock protein family (Hsp40) member B1)
- LMO2 (LIM domain only 2)
- MAOB (monoamine oxidase B)
- NRN1 (neuritin 1)
- SLC27A2 (solute carrier family 27 member 2)
- TENT5A (terminal nucleotidyltransferase 5A)
- ZBTB20 (zinc finger and BTB domain containing 20)
